Gene set: MI-3
Species: Homo sapiens
Database: Harmonizome dataset DeepCoverMOA Drug Mechanisms of Action
Link: https://pubchem.ncbi.nlm.nih.gov/compound/51001299
Set type: drug perturbation
Association: gene-small molecule associations by differential expression of gene following small molecule perturbation
Measurement: protein expression by mass spectrometry

High expression (100):
FN1, NR1D2, LRRC46, F13A1, UPP1, SYCP1, NDOR1, ECM1, KSR1, PCK2, THSD4, NIBAN1, GARRE1, MINDY4, ZCCHC14, SLFN5, SLC7A11, GDF15, ASNS, CELSR1, R3HDM4, COMMD7, DNAH12, PHGDH, DUSP4,
WNT10B, CCN2, SLC1A4, LRRC8D, CHCHD2P9, SFXN5, EPHA1, AGPAT2, SYT7, SERPINB8, ABHD3, ARG2, SETD6, TDG, POP5, SLC12A4, PSAT1, IGSF8, SDHAF4, RHBDD1, KLK6, INPP5J, GPT2, MARCKS, ATP2A1,
GON7, LIN54, HECA, MTF1, HIVEP1, SYDE1, SELENOH, CEBPB, RNF138, CHD6, PIGW, USP48, ZDHHC6, PALB2, TNNI3K, HINT3, THEM6, TBC1D22B, EIF6, PSPH, SLC11A2, PYGM, ARHGEF2, ARSD, KCNN4,
GRPEL2, TIPIN, PAQR4, KLHL11, ADCY10, TUBE1, ITPRIPL2, MICAL2, SLC25A21, ZFP36L1, MBP, TRIM29, ARL6, CRYL1, MAP1B, CDCA7, ENOX1, SIDT2, ONECUT2, EML2, BCKDHB, UCHL5, SESN2, PLEK, LSM10

Low expression (100):
- KLHL23 (kelch like family member 23)
- ADGRF1 (adhesion G protein-coupled receptor F1)
- ALS2 (alsin Rho guanine nucleotide exchange factor ALS2)
- RNASET2 (ribonuclease T2)
- CENPE (centromere protein E)
- STYX (serine/threonine/tyrosine interacting protein)
- SH3PXD2A (SH3 and PX domains 2A)
- KDM3A (lysine demethylase 3A)
- CDK6 (cyclin dependent kinase 6)
- DNAL1 (dynein axonemal light chain 1)
- MAPKBP1 (mitogen-activated protein kinase binding protein 1)
- CNKSR1 (connector enhancer of kinase suppressor of Ras 1)
- ZBED2 (zinc finger BED-type containing 2)
- MYLK (myosin light chain kinase)
- CENPM (centromere protein M)
- KIF20A (kinesin family member 20A)
- CKAP2L (cytoskeleton associated protein 2L)
- CCNB1 (cyclin B1)
- SSH2 (slingshot protein phosphatase 2)
- ODC1 (ornithine decarboxylase 1)
- RDH10 (retinol dehydrogenase 10)
- ZNF776 (zinc finger protein 776)
- SNX16 (sorting nexin 16)
- SNX11 (sorting nexin 11)
- SLC1A3 (solute carrier family 1 member 3)
- NARF (nuclear prelamin A recognition factor)
- SPOP (speckle type BTB/POZ protein)
- SPPL3 (signal peptide peptidase like 3)
- WDR37 (WD repeat domain 37)
- WASHC3 (WASH complex subunit 3)
- HAUS7 (HAUS augmin like complex subunit 7)
- TSTD1 (thiosulfate sulfurtransferase like domain containing 1)
- MDK (midkine)
- UHMK1 (U2AF homology motif kinase 1)
- METTL17 (methyltransferase like 17)
- HIPK3 (homeodomain interacting protein kinase 3)
- MTUS1 (microtubule associated scaffold protein 1)
- CCNB2 (cyclin B2)
- HEXIM2 (HEXIM P-TEFb complex subunit 2)
- B2M (beta-2-microglobulin)
- MRFAP1 (Morf4 family associated protein 1)
- ATG4C (autophagy related 4C cysteine peptidase)
- CDCA2 (cell division cycle associated 2)
- LIAS (lipoic acid synthetase)
- LYSMD3 (LysM domain containing 3)
- SLC35A4 (solute carrier family 35 member A4)
- TCF7L2 (transcription factor 7 like 2)
- DKK1 (dickkopf Wnt signaling pathway inhibitor 1)
- FXN (frataxin)
- CAND2 (cullin associated and neddylation dissociated 2 (putative))
- IFIT1 (interferon induced protein with tetratricopeptide repeats 1)
- ELF3 (E74 like ETS transcription factor 3)
- TMEM40 (transmembrane protein 40)
- ARHGAP26 (Rho GTPase activating protein 26)
- ALKBH1 (alkB homolog 1, histone H2A dioxygenase)
- GNPTG (N-acetylglucosamine-1-phosphate transferase subunit gamma)
- CERS4 (ceramide synthase 4)
- IREB2 (iron responsive element binding protein 2)
- MEAK7 (MTOR associated protein MEAK7)
- UBAP1 (ubiquitin associated protein 1)
- ALDH1A3 (aldehyde dehydrogenase 1 family member A3)
- TAF3 (TATA-box binding protein associated factor 3)
- ZNF827 (zinc finger protein 827)
- SMAD1 (SMAD family member 1)
- ANTKMT (adenine nucleotide translocase lysine methyltransferase)
- CCDC170 (coiled-coil domain containing 170)
- TRAFD1 (TRAF-type zinc finger domain containing 1)
- FASTKD3 (FASTK mitochondrial RNA regulator 3)
- GTSE1 (G2 and S-phase expressed 1)
- MPP1 (MAGUK p55 scaffold protein 1)
- MTFMT (mitochondrial methionyl-tRNA formyltransferase)
- SHCBP1 (SHC binding and spindle associated 1)
- DPP4 (dipeptidyl peptidase 4)
- AK6 (adenylate kinase 6)
- CEP120 (centrosomal protein 120)
- CPOX (coproporphyrinogen oxidase)
- DAPK1 (death associated protein kinase 1)
- NRIP1 (nuclear receptor interacting protein 1)
- TTK (TTK protein kinase)
- CDCA3 (cell division cycle associated 3)
- ELOC (elongin C)
- THEMIS2 (thymocyte selection associated family member 2)
- PUDP (pseudouridine 5'-phosphatase)
- AURKB (aurora kinase B)
- ZDHHC2 (zDHHC palmitoyltransferase 2)
- MOCS1 (molybdenum cofactor synthesis 1)
- SLC26A6 (solute carrier family 26 member 6)
- FBXW5 (F-box and WD repeat domain containing 5)
- ALK (ALK receptor tyrosine kinase)
- ASNSD1 (asparagine synthetase domain containing 1)
- PLK1 (polo like kinase 1)
- TMEM97 (transmembrane protein 97)
- TOP2A (DNA topoisomerase II alpha)
- DCDC1 (doublecortin domain containing 1)
- PDP1 (pyruvate dehydrogenase phosphatase catalytic subunit 1)
- LDB1 (LIM domain binding 1)
- TRAF4 (TNF receptor associated factor 4)
- KANK2 (KN motif and ankyrin repeat domains 2)
- ANLN (anillin, actin binding protein)
- CCHCR1 (coiled-coil alpha-helical rod protein 1)
